Screen: Increased/decreased drug resistance in OCI-AML-1, UM171 800 nM
Species: Homo sapiens
Database: BioGRID ORCS
Description: Hit genes with a positive beta score show increased resistance to UM171 upon KO|Hit genes with a negative beta score show increased sensitivity to UM171 upon KO
Cells: OCI-AML-1 (Acute Myeloid Leukemia Cell Line)
Setup: Drug Exposure, 8 Days, UM171 800 nM
Phenotype: response to chemicals
Library: Extended Knockout Library (EKO) (CRISPRn, knockout, Cas9)
Format: Pool, positive and negative selection
Genes scored: 20638
Analysis: MAGeCK-MLE
Hit criterion: Score.2 (FDR) < 0.05
Study: Chagraoui J (2021), PMID 33417871

Hits (44):
- IKZF1 (IKAROS family zinc finger 1): Beta Score 0.481
- PLCB1 (phospholipase C beta 1): Beta Score 0.45
- KBTBD4 (kelch repeat and BTB domain containing 4): Beta Score 0.424
- IRF8 (interferon regulatory factor 8): Beta Score 0.405
- MEF2D (myocyte enhancer factor 2D): Beta Score 0.388
- NKAP (NFKB activating protein): Beta Score 0.385
- KAT7 (lysine acetyltransferase 7): Beta Score 0.376
- GNA15 (G protein subunit alpha 15): Beta Score 0.374
- CAND1 (cullin associated and neddylation dissociated 1): Beta Score 0.369
- EED (embryonic ectoderm development): Beta Score 0.368
- RIC8A (RIC8 guanine nucleotide exchange factor A): Beta Score 0.359
- SMN1 (survival of motor neuron 1, telomeric): Beta Score 0.228
- CCZ1 (CCZ1 vacuolar protein trafficking and biogenesis associated): Beta Score -0.233
- RAN (RAN, member RAS oncogene family): Beta Score -0.274
- RBM4B (RNA binding motif protein 4B): Beta Score -0.312
- NCAPH2 (non-SMC condensin II complex subunit H2): Beta Score -0.313
- LDB1 (LIM domain binding 1): Beta Score -0.314
- DDI2 (DDI proteasomal shuttling factor 2): Beta Score -0.316
- MYH10 (myosin heavy chain 10): Beta Score -0.32
- WDR75 (WD repeat domain 75): Beta Score -0.321
- TADA2B (transcriptional adaptor 2B): Beta Score -0.321
- PPIL2 (peptidylprolyl isomerase like 2): Beta Score -0.321
- POLR2A (RNA polymerase II subunit A): Beta Score -0.321
- CANT1 (calcium activated nucleotidase 1): Beta Score -0.327
- TBCC (tubulin folding cofactor C): Beta Score -0.328
- CFAP45 (cilia and flagella associated protein 45): Beta Score -0.329
- RELL1 (RELT like 1): Beta Score -0.33
- JCAD (junctional cadherin 5 associated): Beta Score -0.336
- CEBPD (CCAAT enhancer binding protein delta): Beta Score -0.342
- EIF2S1 (eukaryotic translation initiation factor 2 subunit alpha): Beta Score -0.343
- MFAP1 (microfibril associated protein 1): Beta Score -0.345
- FRMD4A (FERM domain containing 4A): Beta Score -0.345
- KIF11 (kinesin family member 11): Beta Score -0.352
- LYL1 (LYL1 basic helix-loop-helix family member): Beta Score -0.352
- TMED10 (transmembrane p24 trafficking protein 10): Beta Score -0.354
- SNRNP200 (small nuclear ribonucleoprotein U5 subunit 200): Beta Score -0.356
- SUPT7L (SPT7 like, STAGA complex subunit gamma): Beta Score -0.357
- CDC45 (cell division cycle 45): Beta Score -0.364
- RCOR1 (REST corepressor 1): Beta Score -0.369
- STARD7 (StAR related lipid transfer domain containing 7): Beta Score -0.392
- MSH4 (mutS homolog 4): Beta Score -0.394
- GATA2 (GATA binding protein 2): Beta Score -0.448
- KLF16 (KLF transcription factor 16): Beta Score -0.46
- ATP2A2 (ATPase sarcoplasmic/endoplasmic reticulum Ca2+ transporting 2): Beta Score -0.491
